Organism: Homo sapiens
Source: Enrichr library HDSigDB Human 2021
Set type: gene signatures collected for Huntington's disease research
Resource: https://www.hdinhd.org/

Genes (466):
ABCC12, ABCC8, ABI3BP, ABLIM2, ACKR2, ACTN2, ACVR1C, ACVRL1, ACY3, ADAMTS3, ADCY5, ADCY9, ADD2, ADORA2A, ADRA2C, AFF3, AGFG2, AGT, AJM1, AKAP5, AKT3, ALDH1A1, ANKK1, ANKRD35, ANKS1B,
ANO3, AP1S1, ARHGAP20, ARHGAP33, ARHGEF39, ARHGEF7, ARHGEF9, ARID3B, ARMCX5-GPRASP2, ARPP21, ASB11, ASB16, ASL, ATF6, ATG9A, ATP2B1, ATP2B2, ATP6V1C2, B3GNT2, BAALC, BAIAP2, BAZ1A, BCR, BEAN1, BEGAIN,
BRMS1, BUB1B-PAK6, C2CD2L, CA11, CACNA1H, CACNB2, CACNG4, CALB1, CAMK1G, CAMK2A, CAMK2B, CAMK2N1, CAMK2N2, CAMK4, CAMKK1, CAMKK2, CAMKV, CAP2, CCDC177, CCL25, CCM2, CD4, CELF5, CHAT, CHDH,
CHGB, CHN1, CHRDL2, CHRFAM7A, CHRNA7, CISH, CNKSR2, CNR1, COA5, COBL, COCH, COL9A2, COPG1, CPNE5, CPNE9, CRABP2, CRACDL, CRH, CROCC, CSDC2, CTTNBP2, CTXN1, CYLD, CYP2A13, CYP2A6,
CYP2A7, CYRIA, DAGLA, DCDC2, DCLK1, DCLK3, DCX, DDIT4L, DDN, DGAT2L6, DGKB, DIRAS2, DLEU7, DLG2, DLGAP2, DLGAP3, DMKN, DPY19L3, DRC1, DRC2, DRD1, DRD2, DRD4, DUSP14, DUSP23,
ECE2, ECEL1, EFCC1, ELAPOR1, ELMOD1, EPB41L4B, EPHA10, EPOR, ERVFRD-1, FAM163B, FAM240A, FAM78A, FANCB, FBXL16, FGF3, FLRT3, FNDC9, FRAS1, FST, GABRD, GDPD5, GIPC2, GLI1, GNAL, GNB5,
GNG3, GNG7, GPI, GPR12, GPR26, GPR52, GPR6, GPR83, GPR88, GPRASP2, GPRIN3, GPX6, GREB1, GREB1L, GRIN2A, GRIN2C, GRM1, GRM3, GRM4, GRM5, GRPR, GSG1L, GUF1, HBEGF, HLF,
HOMER1, HOOK2, HPCA, HRAS, HRH3, HRK, HSD11B1, HTR2C, HTR4, ICAM5, IER5L, IGFBP6, IL17RC, IL33, INF2, INHBA, INPP4A, INPP5J, INSYN2B, IPPK, ISLR2, ITGA11, ITGA9, ITPKA, ITPR1,
IVNS1ABP, JCAD, JSRP1, KALRN, KAZN, KCNAB1, KCNB1, KCNH3, KCNH4, KCNIP2, KCNQ2, KCNQ5, KCNS2, KCNT1, KCTD1, KCTD16, KCTD17, KDM4B, KLF16, KLHL35, KRT10, KRT9, LINGO3, LMO2, LRFN2,
LRRC10B, LRRK2, LRRN3, LRRTM1, LY6H, LYNX1, LYNX1-SLURP2, MACROD1, MADD, MARCHF11, MAS1, MEI1, MGAT5B, MLLT10, MRI1, MUSK, MXD1, MYH7, MYH7B, MYL6B, MYO5B, MYT1L, NCOR1, NECAB2, NETO1,
NETO2, NEU2, NGEF, NOXRED1, NPAS2, NPB, NR1D2, NRN1L, NTNG1, OBSCN, ODF4, OLFM3, OPRD1, OPRK1, OR51F1, OSBPL5, P3H1, PAK6, PARD3, PCDH19, PCDH20, PCP4, PCP4L1, PCSK2, PCSK9,
PDE10A, PDE1B, PDE7B, PDHB, PDP1, PDZD2, PENK, PFKP, PGAM2, PHACTR1, PHEX, PHYHIP, PITPNM2, PITPNM3, PLAC9, PLCB1, PLEKHG4, PLK5, PLXDC1, PMEPA1, POU6F2, PPL, PPP1R16B, PPP1R1A, PPP1R1B,
PPP1R7, PPP1R9A, PPP2R3B, PPP3CA, PPP4R4, PRADC1, PRIMA1, PRKCB, PRKCI, PRKCZ, PRMT8, PSD, PTCH2, PTPN5, PTPN7, PTPRVP, PWWP2B, PWWP3A, PXDN, RAB40A, RAB40AL, RAB40B, RAP1GAP, RARB, RARRES1,
RASD2, RASGEF1A, RASGEF1B, RASGRP1, RASL10A, RBFOX1, RBP4, RCN1, REM2, RETN, RGS11, RGS14, RGS4, RGS7BP, RGS8, RGS9, RHOBTB2, RIN1, RLN1, RLN2, RNF207, RPL15, RPS6KA4, RRAGD, RSPO1,
RXRG, RYR1, RYR2, RYR3, SBSN, SCN11A, SCN4B, SCUBE3, SEC14L1, SEC14L3, SEMA3A, SEPTIN5, SERPIND1, SEZ6, SFMBT2, SFTPC, SH2D5, SH3RF2, SHANK3, SHISA7, SIPA1L1, SLC18A3, SLC1A6, SLC24A4, SLC34A3,
SLC35E2A, SLC35E2B, SLC38A8, SLC45A3, SLC4A11, SLC4A4, SLC5A7, SLC8A2, SLC9A5, SLIT1, SLIT3, SMARCA1, SMARCD3, SMIM24, SMOC1, SMPD3, SOBP, SOHLH1, SORCS2, SOWAHA, SPATA2L, SPOCK3, SPRR1A, SPRR1B, ST8SIA3,
STARD10, STK32A, STMN2, SUMO2, SUMO3, SYNDIG1L, SYNE1, SYNPR, SYT2, TACR1, TAMALIN, TBC1D30, TBC1D8, TBKBP1, TBX22, TCERG1, TCF7, TDRP, TESC, THBS4, THSD7A, TIAM2, TLE2, TMEM116, TMEM117,
TMEM121B, TMEM210, TMEM254, TMEM44, TMOD1, TMPRSS5, TMPRSS6, TMPRSS9, TNFRSF13C, TNFRSF25, TNFRSF4, TNNT2, TRAIP, TRANK1, TRH, TRIB3, TRPC3, TRPC6, TSPAN2, TTLL11, TTYH1, UPB1, UTRN, VILL, VRK1,
VSIG8, WDR6, WFS1, WNK4, WNT8B, WT1, XKR8, ZFPM1, ZFYVE28, ZMAT4, ZNF180, ZNF488, ZNF618, ZNF7, ZP1, ZSWIM6

Gene list: Differentially Expressed Genes In R6/2 LNA-SCB Vs WT LNA-SCB Mice GSE85126
Study: GSE85126
